Organism: Mus musculus
Source: Enrichr library RNAseq Automatic GEO Signatures Mouse
Set type: genes differentially expressed between conditions of a GEO RNA-seq study

Up-regulated or higher (250):
2310022B05Rik 2900026A02Rik Acta1 Acta2 Actg1 Actg2 Adgrf5 Aebp1 Afap1 Ahr Akap12 Akap6 Aldh1a2 Alpl Angptl2 Antxr1 Aoc3 Arhgap18 Arhgap28 Arhgef17 Arid5b Atxn1 Bicc1 C1qtnf6 C1s1
Cald1 Ccdc80 Ccn1 Ccn2 Ccnd2 Ccr5 Cd248 Cd74 Cdsn Cemip Cemip2 Chpf Chsy1 Cited2 Clec11a Cnn1 Cnn2 Cnn3 Col16a1 Col1a1 Col1a2 Col2a1 Col3a1 Col5a1 Col5a2
Col8a1 Col8a2 Cp Csrp1 Ctsc Ctxn1 Cxcl12 Cyp26b1 Dbn1 Dbp Ddah2 Ddr2 Dkk3 Dmpk Dysf Egr1 Emc2 Emilin1 Enah Enc1 Epdr1 Esm1 Fat1 Fat3 Fat4
Fbn1 Fcrl2 Fgf7 Fhl1 Flnb Flnc Fmod Fn1 Fosl2 Frmd6 Fst Fstl1 Gja1 Glis2 Gpc1 Gpc4 Gpr34 Grb10 H1f2 H2-Aa H2-Ab1 Heg1 Hif1a Hp Hs6st2
Hspg2 Htra1 Ibsp Igdcc4 Igf2 Igfbp4 Igfbp5 Ighm Igsf10 Il21r Irs1 Irx3 Islr Itga1 Itm2a Ivns1abp Jph2 Kank2 Lama5 Lima1 Lmod1 Loxl2 Lpp Lrp4 Lrrc32
Ltbp3 Lurap1l Ly86 Marcks Mef2c Megf6 Mex3a Mfap5 Mme Mmp13 Mmp14 Mmp2 Ms4a14 Ms4a7 Msrb3 Mtss2 Mxra8 Myh10 Myh11 Myl9 Mylk Myom1 Ndnf Nedd4 Neo1
Nes Nfix Nid1 Nid2 Npnt Nr1d2 Nrp2 Nsg1 Nxn Nxpe5 Ogn Olfml2a Olfml3 Osmr Pakap Palld Pamr1 Pappa Pdlim5 Per3 Phldb2 Pik3r3 Pltp Plxdc2 Plxna3
Ppic Ppp1cb Pth1r Ptk7 Ptprs Qsox1 Rai14 Rbfox2 Rcan2 Rcn3 Rflnb Rgs3 Rhobtb3 Rpgrip1l Rspo2 Rtn4rl1 Runx2 Sdc2 Sdc3 Septin11 Serpine2 Serpinh1 Sfrp1 Sfrp4 Shox2
Slc16a2 Slco2a1 Slco2b1 Slit2 Smad3 Sned1 Sorbs1 Sorbs2 Sox4 Sp7 Sparc Srpx Ssc5d Sulf2 Svep1 Swap70 Synpo Synpo2 Tagln Tgfb1i1 Tgfb2 Tgfb3 Thbs1 Thbs2 Thsd4
Timp2 Timp3 Tle2 Tmem123 Tmem176b Tmem86a Tmsb10 Tnc Tnfrsf11b Tnrc18 Tpm1 Tpm2 Tpm4 Tsc22d1 Ttc28 Ttc3 Tuba1a Vasn Vcl Vgll3 Wdr6 Wls Yap1 Zfhx4 Zfp503

Down-regulated or lower (250):
6430548M08Rik, Abl2, Adam12, Adam8, Adamts1, Adcy7, Adgrg6, Adra2a, Agap1, AI607873, Alcam, Alox5ap, Anln, Ap1b1, Apbb1ip, Apoc2, Apoe, Atp1a1, Atp2a3, Atp2b1, Atp6v0d2, Atp6v1a, Atp6v1b2, Atp8b4, Bcl2a1b,
Bcl2l1, C1qa, C1qb, C1qc, C3ar1, C5ar1, Capg, Card19, Cbr2, Ccl6, Ccl9, Ccr1, Cd109, Cd14, Cd38, Cd5l, Cd72, Cd84, Cd86, Cd9, Cd93, Cdh13, Cdk6, Cep85, Chil3,
Clec4a1, Clec4d, Clec4e, Clec4n, Clec5a, Cndp2, Ctsb, Ctsd, Ctsl, Ctss, Cux1, Cyb5a, Cybb, Dapk1, Ddit4, Degs1, Dennd4c, Deptor, Dock10, Dpep1, Dpep2, Dusp3, Edem1, Ednrb, Emilin2,
Emp1, Eps8, F13a1, Fabp4, Fcgr3, Fermt3, Fgd3, Fkbp5, Flrt2, Fmn1, Fmo2, Folr2, Foxred2, Frmd4b, Fxyd5, Galnt6, Gas6, Gclm, Gnptab, Gpnmb, Gpr35, Grem1, Grn, Gsn, Gsto1,
Gusb, Gsr, Havcr2, Hgsnat, Hip1, Hipk1, Hk3, Hmga1, Hmga2, Hmox1, Htr1b, Ifi204, Ifi27l2a, Inpp5d, Iqgap1, Isyna1, Itgal, Itgb2, Itgbl1, Jade2, Kcnab2, Kcnk6, Kif20a, Klf13, Klf9,
Klhl6, Lamp1, Laptm5, Ldlrad3, Lgals3, Lgmn, Lilrb4a, Lilrb4b, Loxl3, Lpxn, Lrp1, Ly6e, Lyz2, Mafb, Man2a1, Map1s, Marveld1, Masp1, Mcl1, Mertk, Mfsd11, Mfsd6, Mgp, Mpeg1, Ms4a4a,
Ms4a6b, Ms4a6c, Ms4a6d, Msn, Msr1, Mt1, Mt2, Psap, Myof, N4bp1, Napsa, Ncapg2, Ncf1, Ncf2, Ndrg2, Nhsl3, Ninj1, Notch4, Nsf, Ogfrl1, Pdgfra, Pdk4, Peds1, Per1, Pgam1,
Pgap6, Pgd, Pgk1, Pid1, Pirb, Pitpna, Pkm, Pla2g7, Plek, Plekhm1, Plekhm3, Plin2, Plk3, Plod1, Plp2, Pnpla2, Ppt1, Prdx1, Ptk2b, Ptpn6, Tns1, Rab7b, Rac2, Rcan1, Rcsd1,
Rnase4, Rnf128, Rnh1, RP23-145I16.3, S100a10, S100a4, S100a6, Cd36, Sla, Serinc3, Sgk1, Spp1, Sh3bp5, Sh3kbp1, Siglec1, Slc11a1, Gda, Slc38a12, Slc43a2, Slc7a8, Slco4a1, Smpdl3a, Xdh, Sort1, Srgn,
Ssh2, St3gal5, Stab1, Stk17b, Stom, Stxbp5, Sult1a1, Taldo1, Tcn2, Tlr13, Tlr7, Tmem154, Tnfrsf11a, Treml6, Trpv4, Tsc22d3, Ucp2, Vav3, Vsir, Vwa5a, Wdfy3, Wnk1, Ypel5, Zbtb16, Zmiz1

Set: Ketoglutarate Age-Related Osteoporosis Methylations GSE139496 1
Study: GSE139496
